# MESP2

Organism: Homo sapiens
Source: Harmonizome dataset CM4AI KOLF21J CRISPRi Gene Perturbation Atlas
Set type: gene perturbation
Association: gene-gene perturbation associations by differential expression of gene A following perturbation of gene B
Measurement: gene expression by RNA-seq

mesoderm posterior basic helix-loop-helix transcription factor 2. This gene encodes a member of the bHLH family of transcription factors and plays a key role in defining the rostrocaudal patterning of somites via interactions with multiple Notch signaling pathways. This gene is expressed in the anterior presomitic mesoderm and is downregulated immediately after the formation of segmented somites. This gene also plays a role in the formation of epithelial somitic mesoderm and cardiac mesoderm. Mutations in the MESP2 gene cause autosomal recessive spondylocostal dystosis 2 (SCD02). [provided by RefSeq, Oct 2008] (NCBI Entrez Gene Database, 145873)

Increased expression (211):
SLC17A1, TMPRSS4, ITIH2, IL5RA, B4GALNT1, LDHC, FCRL5, NUDT18, PSCA, CHRNA6, PDCD1, ARHGAP20, LPA, MINDY4B, ZPLD1, TCEA3, CFI, RTL9, DUXB, SLC26A4, ADAD2, C19orf67, CD19, MSC, TMEM176A,
OLIG1, FFAR4, CCL5, PCDHB6, OR10A6, GIMAP4, BIRC7, IFITM10, PF4V1, KIF12, AREG, GALP, TWIST1, RNASE9, CCDC87, LOC102724877, TDO2, LVRN, MPP4, PTGS2, C1GALT1C1L, SLC28A2, TAS2R41, OR52H1, COXFA4L3,
IQCF1, ASB9, MIOX, FCMR, GCSAM, MS4A3, LRRN4CL, DLK1, RAX2, ST6GALNAC1, FAM90A12, CSNK2A2IP, H2BK1, MEIOSIN, TRARG1, CCN5, PPP1R2B, SEPTIN14, PLEK2, TAS1R3, TIMD4, VIT, ACTL10, RLBP1, GUCA1C,
NTRK1, SOX1, ALB, CSRP3, PIK3CG, OLAH, SAA1, S100B, S100P, CCR1, SLC45A2, AWAT2, TLR4, HAPLN2, NR1H4, ANKRD20A1, NANOGNB, DLX6, ANKRD66, KCNA6, OXGR1, PNLIP, NIM1K, CH25H, OTOP2,
LRRC46, GAL3ST2, CTSF, SLC6A20, MBOAT4, ITGA8, SCML4, KLF1, RAB40AL, IL19, ISL1, C8orf89, EGR2, KLK3, CGB2, CHRNA2, CHRNA1, HK3, AICDA, SMIM17, B4GALNT2, SLC32A1, SMYD1, FOSB, CNR2,
VTCN1, MMP3, CLCA1, CETP, GBX2, POTEE, VMO1, PDK4, ATP6V0D2, CFP, HTR4, NLRP14, NUTM2D, ADAM18, PRSS55, ALOX15B, LAMB3, TOPAZ1, GPR146, C9orf57, GAPDHS, LRRC61, PNLDC1, MACROH2A1, LAMA3,
ATXN1L, LANCL3, TXK, KIAA0040, GALK1, ABTB3, NDUFC2, LAMB1, TMSB4X, SYTL1, CHERP, MBD1, EHD1, MEDAG, TSPAN10, TAF5L, EXO5, UFD1, DDX3X, IRF4, ADIRF, TRIM56, DACT3, CD40, PTPRN2,
ZNF473, MEIS2, CLDN18, TNS4, CLEC4G, PODNL1, ANGPTL4, IL6ST-DT, CELSR2, LOC124904542, PRDM6, SYPL2, C1QL3, SACK1B, RWDD2A, LMOD3, MSANTD4, MAGED2, ACTN3, GALNT4, PCNX2, TMEM42, ZNF713, CDH9, MPND,
NKX1-2, PLOD1, LSAMP, NFE2L1, PURB, REEP5, PTPRM, ZNF771, RND1, STRADB, PF4

Decreased expression (82):
- C12orf60 (chromosome 12 open reading frame 60)
- ERBB2 (erb-b2 receptor tyrosine kinase 2)
- ZNF804A (zinc finger protein 804A)
- ITGAM (integrin subunit alpha M)
- SPDEF (SAM pointed domain containing ETS transcription factor)
- PCDH12 (protocadherin 12)
- SAMD15 (sterile alpha motif domain containing 15)
- AZU1 (azurocidin 1)
- XKRX (XK related X-linked)
- MIA (MIA SH3 domain containing)
- INHBA (inhibin subunit beta A)
- TMEM217 (transmembrane protein 217)
- TTLL13 (tubulin tyrosine ligase like 13)
- ZNF99 (zinc finger protein 99)
- WDR87 (WD repeat domain 87)
- ZFP57 (ZFP57 zinc finger protein)
- CNGB3 (cyclic nucleotide gated channel subunit beta 3)
- CSDC2 (cold shock domain containing C2)
- ERVFRD-1 (endogenous retrovirus group FRD member 1, envelope)
- TRPM1 (transient receptor potential cation channel subfamily M member 1)
- LGALS3BP (galectin 3 binding protein)
- NTNG2 (netrin G2)
- CNR1 (cannabinoid receptor 1)
- ABI3 (ABI family member 3)
- JAKMIP3 (Janus kinase and microtubule interacting protein 3)
- SNAPIN (SNAP associated protein)
- SERP1 (stress associated endoplasmic reticulum protein 1)
- TIPIN (TIMELESS interacting protein)
- MARCHF1 (membrane associated ring-CH-type finger 1)
- TMEM59L (transmembrane protein 59 like)
- ZSWIM5 (zinc finger SWIM-type containing 5)
- C6orf120 (chromosome 6 open reading frame 120)
- AKR7A2 (aldo-keto reductase family 7 member A2)
- NTHL1 (nth like DNA glycosylase 1)
- COL6A3 (collagen type VI alpha 3 chain)
- ACP2 (acid phosphatase 2, lysosomal)
- NANOGP8 (Nanog homeobox retrogene P8)
- CAMSAP2 (calmodulin regulated spectrin associated protein family member 2)
- IRF2BP1 (interferon regulatory factor 2 binding protein 1)
- SLC35D3 (solute carrier family 35 member D3)
- ZNF410 (zinc finger protein 410)
- ZNF664-RFLNA (ZNF664-RFLNA readthrough)
- FANK1 (fibronectin type III and ankyrin repeat domains 1)
- CCDC63 (coiled-coil domain containing 63)
- OVOL2 (ovo like zinc finger 2)
- PARVA (parvin alpha)
- CSF1 (colony stimulating factor 1)
- NOP10 (NOP10 ribonucleoprotein)
- ZFP42 (ZFP42 zinc finger protein)
- VAPA (VAMP associated protein A)
- ZNF326 (zinc finger protein 326)
- HRH2 (histamine receptor H2)
- UQCR10 (ubiquinol-cytochrome c reductase, complex III subunit X)
- B3GLCT (beta 3-glucosyltransferase)
- GATAD1 (GATA zinc finger domain containing 1)
- PLA2G3 (phospholipase A2 group III)
- MYO1B (myosin IB)
- SAXO5 (stabilizer of axonemal microtubules 5)
- RASL10A (RAS like family 10 member A)
- DNAI7 (dynein axonemal intermediate chain 7)
- PPME1 (protein phosphatase methylesterase 1)
- ZBTB4 (zinc finger and BTB domain containing 4)
- ARF6 (ARF GTPase 6)
- OSBPL7 (oxysterol binding protein like 7)
- FTCD (formimidoyltransferase cyclodeaminase)
- IFT70A (intraflagellar transport 70A)
- MYO18B (myosin XVIIIB)
- C1QTNF4 (C1q and TNF related 4)
- MRPL21 (mitochondrial ribosomal protein L21)
- KCNC4 (potassium voltage-gated channel subfamily C member 4)
- TSPAN2 (tetraspanin 2)
- TMEM209 (transmembrane protein 209)
- SLC35E4 (solute carrier family 35 member E4)
- PRKCQ (protein kinase C theta)
- DSTYK (dual serine/threonine and tyrosine protein kinase)
- YLPM1 (YLP motif containing 1)
- HLA-DOB (major histocompatibility complex, class II, DO beta)
- BTN3A3 (butyrophilin subfamily 3 member A3)
- TRIM58 (tripartite motif containing 58)
- RAMP3 (receptor activity modifying protein 3)
- NCCRP1 (NCCRP1, F-box associated domain containing)
- EHMT2 (euchromatic histone lysine methyltransferase 2)
